# CPC017 SKB 24H-azasetron-10.0

Organism: Homo sapiens
Source: Enrichr library LINCS L1000 Chem Pert
Set type: genes differentially expressed after treatment with a drug or compound
Resource: https://clue.io/

Up-regulated or higher (67):
L1CAM NOL7 NQO2 LAPTM5 SLC17A2 SNAPC3 DR1 GAPVD1 RIMS2 CAMK4 SLC30A10 SPINK2 ZNF862 PLXDC1 PTMA BMP15 RNASEH2A GINS3 ATP6V1D PRR5 SLC22A1 PLVAP SNHG20 POP5 EPS8L2
PLP1 SOD2 DNAI2 DDR1 SRPK3 SQLE PLXNB1 POLR3F PLSCR4 ATP6V0E1 SERPINB13 PLS3 PLXNA1 BBS4 SIKE1 TPI1 SPPL2B PODXL ITIH3 RHOV ART3 SLC35E2A SPN ARHGAP28 PRX
SLC3A2 SLC29A1 DNAH9 SLC38A7 ODAD2 GRK6 SSTR3 SRC RFX1 CHIC2 ERC2 SLC38A6 RFPL2 PLSCR2 RPL31 SERPINB3 SHCBP1L

Down-regulated or lower (134):
ABCF3, ABHD3, ACAA2, ACAN, ACAP1, ACAT2, ACOX1, ACTG1, ADAM17, ADAMTSL3, ADCY2, ADM, AFF1, AGBL5, ALDH7A1, ALOX5AP, ALX3, ANK2, ANXA2P1, ANXA2P2, APOC4, APOOL, ARAP2, ARRB2, ATF7IP,
ATP2B1, ATP6V0C, ATP9A, B4GALT4, BAMBI, BCKDK, BCL10, BFSP1, BIRC2, BLVRA, BMP3, BTD, CA5BP1, CACNB1, CALCB, CASP2, CASP8, CCDC25, CCHCR1, CD82, CDC14A, CERS4, CHD3, CHD7, CHRNG,
CHTOP, CMAS, CTSZ, CXCL13, DBP, DCHS2, DDX27, DEPDC5, DHRS7, DKK3, DLEC1, DLG1, DNASE1L2, DRD1, DSP, DUS2, E2F1, EBF2, ELK4, EPS8, EXO5, FAM13A, FDFT1, FEZ2, FLT1,
FPR2, FSTL3, GABRR2, GHSR, GRB7, GUCY1B1, HADHA, HCG4, HGFAC, HSPG2, IKBKE, IMPDH1, IPO7, ITCH, ITGB3, KCNA10, KCND3, KLHL26, KLK13, KRIT1, LAMA3, LAMB4, LIN7A, LSM14A, MAPKBP1,
MLLT11, MNAT1, MRPS2, MTCL1, NPBWR2, NR0B1, NR2F6, NRF1, NSUN6, NTRK2, NUP133, OGT, OR7A5, PGAP4, PGGT1B, PGRMC1, PLEKHJ1, PLK1, PMP22, PNLIPRP2, PRKAR1B, PROM1, RARB, RBM15B, RETREG2,
RRN3, SGF29, SLC25A14, SSBP2, ST3GAL6, TXNRD1, USP1, WDR83OS, ZNF768
